BRD-K64890080_BI-2536_MDAMB231_24_h_3.33_um
Homo sapiens, Harmonizome dataset LINCS L1000 CMAP Signatures of Differentially Expressed Genes for Small Molecules

Set type: small molecule perturbation
Association: gene-small molecule associations by differential expression of gene following small molecule perturbation
Measurement: gene expression by L1000 assay

Increased expression (97):
1060P11.3 AAMDC ABHD4 ACKR3 ACSL3 ADAMTS1 ADI1 ALDOA APPBP2 ASMTL ATP2B1 BNIP3 BNIP3L CARMIL1 CCDC85B CCNG2 CDC42BPA CEMIP2 CFD CYB5A CYP51A1 DAAM2 DDX3Y DHCR24 DHCR7
EIF1AY EPHX1 EZR FABP4 FADS1 FDFT1 FDPS FYN G6PD GDPD5 GOLGA8A GOLGA8H H1-2 HMGCR HMGCS1 HS3ST2 IDI1 IDS IDUA IER5 IFI27 INSIG1 JUND KDM3A KDM5D
KIF2C KLHL24 LAMP2 LAPTM4B LDLR LGMN LIMCH1 LSS LTBP1 LXN LYZ MAF ME1 MSMO1 MYH10 MYO1B NDNF NEU1 NPC1 NPR3 PCDH17 PLPP3 POR PROM1 PTCH1
RASSF2 RPS4Y1 RPS6KA2 SAT1 SC5D SCD SEL1L3 SERINC5 SLC16A6 SMYD3 SPINK2 SPTSSA SQLE STOM STXBP1 SULT1A1 TM7SF2 TOX3 TPST2 TUBA1A WLS YPEL5

Decreased expression (108):
ANP32E, APOBEC3B, APOL3, ASF1B, ASPM, AURKA, AURKB, AZGP1, BCL2, BIRC5, BUB1, C3, CCNA2, CCNB2, CDC20, CDC25A, CDC6, CDCA3, CDK1, CDKN2C, CDKN3, CENPA, CENPN, CEP55, CHEK1,
CXCL14, DLGAP5, DONSON, DTL, EZH2, FABP5, FANCG, FANCI, FEN1, FOXM1, GINS1, GINS2, GTSE1, HMMR, IDO1, IFRD2, IGFBP2, IGFBP4, KIF11, KIF15, KIF18B, KIF20A, LMNB1, LY6D, MAD2L1,
MALL, MAPK13, MCM10, MCM2, MCM3, MCM4, MCM5, MCM7, MELK, MEX3D, MKI67, MTHFD1, MYB, MYBL2, MYOF, NCAPG, NDC80, NEK2, NIBAN1, OIP5, PBK, PLAAT4, PLAC8, PLBD1, PLK1,
POLE2, PRIM1, PSMB8, PTTG1, PYCR1, RAD51AP1, RFC2, RFC3, RPIA, RRM1, RRM2, SERPINA1, SERPINB2, SLC29A1, SLC43A3, SMC2, SNRPB, SPC25, SPDL1, SPRY2, SUV39H1, TMEM158, TMEM176B, TMPO, TNFRSF21,
TOP2A, TPX2, UBE2C, UBR7, YKT6, YWHAE, ZEB1, ZWINT
